Organism: Homo sapiens
Source: Harmonizome dataset NIBR DRUG-seq U2OS MoA Box Gene Expression Profiles
Set type: drug perturbation
Association: gene-drug perturbation associations by differential expression of gene following drug perturbation
Measurement: gene expression by RNA-seq

Increased expression (13):
RPS15 RPS5 COX4I1 NT5DC2 GNA12 RPL32 ROMO1 RPL37A FAM50A IMPDH2 RPL18A RPS27 MUC2

Decreased expression (16):
- CHD1L (chromodomain helicase DNA binding protein 1 like)
- CKAP2L (cytoskeleton associated protein 2L)
- BACE2 (beta-secretase 2)
- HDAC2 (histone deacetylase 2)
- PFDN4 (prefoldin subunit 4)
- C1orf35 (chromosome 1 open reading frame 35)
- SCARB2 (scavenger receptor class B member 2)
- CERS2 (ceramide synthase 2)
- RPS17 (ribosomal protein S17)
- NOL7 (nucleolar protein 7)
- ACTG1 (actin gamma 1)
- RPL34 (ribosomal protein L34)
- ASH2L (ASH2 like, histone lysine methyltransferase complex subunit)
- MRPS23 (mitochondrial ribosomal protein S23)
- NFIB (nuclear factor I B)
- RPL17-C18orf32 (RPL17-C18orf32 readthrough)

Gene list: BA-52-FW03_10uM
Dose=10uM, Adenosine, Adenosine Receptor Agonists targeting ADORA1, ADORA2A, ADORA2B, ADORA3 (Novartis, 60961)
Link: https://pubchem.ncbi.nlm.nih.gov/compound/60961
